Organism: Homo sapiens
Source: Harmonizome dataset Tahoe Therapeutics Tahoe 100M Perturbation Atlas
Set type: drug perturbation
Association: gene-drug perturbation associations by differential expression of gene following drug perturbation
Measurement: gene expression by RNA-seq

Increased expression (100):
HSP90AB1, PDE4D, HSP90AA1, YAP1, AREG, PCDH7, NPM1, NLGN1, SEMA3C, ANKRD12, CALR, BIRC3, IPO7, PCBP2, ITGB1, VIM, HSP90B1, POTEF, SEMA3A, ALDH1A1, PDGFC, TENM3, ACTG1, TMEM41B, SNCA,
PDE4B, CRISPLD1, AHNAK, DLC1, MPG, ANXA1, MYPN, EEF2, DST, HSPA9, DDX5, MARCHF4, DCBLD2, EDARADD, TPM3, TIPARP, MMP12, HNRNPA1, MYL6, SFPQ, SERPINB2, NFAT5, EIF4G2, HSPA8, EIF4G1,
RRM2, ENO1, NEBL, CENPF, ZSWIM6, RPL3, TXNRD1, CELF2, SYNCRIP, ERBB4, PTMS, SRRM2, NDUFV2, EIF4B, UCHL1, CPOX, HIVEP2, NCEH1, MSRB3, HNRNPR, HSPD1, PDIA6, USP9X, ACTR2, CCT6A,
PCM1, KIF5B, EGLN1, SET, FAT1, MED13L, CCN2, DNAJC5, CCNL1, ASPH, TFPI, CDK17, GJA1, HERC4, UHMK1, KPNA4, NEGR1, MAP3K14, EPHA6, THRAP3, CLDND1, NR5A2, CDK6, RIMS2, LOC102724023

Decreased expression (100):
- GAPDH (glyceraldehyde-3-phosphate dehydrogenase)
- MDM2 (MDM2 proto-oncogene)
- SCD (stearoyl-CoA desaturase)
- PITPNC1 (phosphatidylinositol transfer protein cytoplasmic 1)
- EHBP1 (EH domain binding protein 1)
- EGR1 (early growth response 1)
- SLC38A1 (solute carrier family 38 member 1)
- RPS24 (ribosomal protein S24)
- HSPA5 (heat shock protein family A (Hsp70) member 5)
- RPS27A (ribosomal protein S27a)
- SLC38A2 (solute carrier family 38 member 2)
- TAS2R14 (taste 2 receptor member 14)
- RPL35A (ribosomal protein L35a)
- IMMP2L (inner mitochondrial membrane peptidase subunit 2)
- RPS6 (ribosomal protein S6)
- RPL37A (ribosomal protein L37a)
- RPL11 (ribosomal protein L11)
- ERO1A (endoplasmic reticulum oxidoreductase 1 alpha)
- ZBTB20 (zinc finger and BTB domain containing 20)
- FTL (ferritin light chain)
- RPS3 (ribosomal protein S3)
- HMGA1 (high mobility group AT-hook 1)
- SRGAP1 (SLIT-ROBO Rho GTPase activating protein 1)
- CSNK1A1 (casein kinase 1 alpha 1)
- RAD51B (RAD51 paralog B)
- PCNP (PEST proteolytic signal containing nuclear protein)
- ITGA2 (integrin subunit alpha 2)
- TNFRSF10B (TNF receptor superfamily member 10b)
- CMSS1 (cms1 ribosomal small subunit homolog)
- RAB1A (RAB1A, member RAS oncogene family)
- GNAS (GNAS complex locus)
- RPL34 (ribosomal protein L34)
- TPT1 (tumor protein, translationally-controlled 1)
- FMNL2 (formin like 2)
- RPS12 (ribosomal protein S12)
- RPL38 (ribosomal protein L38)
- RPS8 (ribosomal protein S8)
- S100A10 (S100 calcium binding protein A10)
- GPHN (gephyrin)
- TRIO (trio Rho guanine nucleotide exchange factor)
- RPL31 (ribosomal protein L31)
- RPL12 (ribosomal protein L12)
- TSPAN5 (tetraspanin 5)
- MON2 (MON2 regulator of endosome-to-Golgi trafficking)
- RPS10 (ribosomal protein S10)
- NF1 (neurofibromin 1)
- VTI1A (vesicle transport through interaction with t-SNAREs 1A)
- CUX1 (cut like homeobox 1)
- TMSB10 (thymosin beta 10)
- RPL26 (ribosomal protein L26)
- RPS15 (ribosomal protein S15)
- THSD4 (thrombospondin type 1 domain containing 4)
- RPL37 (ribosomal protein L37)
- POLR2A (RNA polymerase II subunit A)
- NSD2 (nuclear receptor binding SET domain protein 2)
- LARS1 (leucyl-tRNA synthetase 1)
- TM4SF1 (transmembrane 4 L six family member 1)
- SYT1 (synaptotagmin 1)
- MARK3 (microtubule affinity regulating kinase 3)
- FNDC3B (fibronectin type III domain containing 3B)
- ARID4B (AT-rich interaction domain 4B)
- RASAL2 (RAS protein activator like 2)
- RBM39 (RNA binding motif protein 39)
- LRRC23 (leucine rich repeat containing 23)
- H1-0 (H1.0 linker histone)
- RPS29 (ribosomal protein S29)
- AP2B1 (adaptor related protein complex 2 subunit beta 1)
- SBF2 (SET binding factor 2)
- TBC1D5 (TBC1 domain family member 5)
- ADIPOR2 (adiponectin receptor 2)
- ZCCHC7 (zinc finger CCHC-type containing 7)
- FAF1 (Fas associated factor 1)
- BABAM2 (BRISC and BRCA1 A complex member 2)
- DTNA (dystrobrevin alpha)
- ELP4 (elongator acetyltransferase complex subunit 4)
- MARCHF6 (membrane associated ring-CH-type finger 6)
- ZFAND3 (zinc finger AN1-type containing 3)
- AP3S1 (adaptor related protein complex 3 subunit sigma 1)
- RAB7A (RAB7A, member RAS oncogene family)
- FBXO11 (F-box protein 11)
- ATP5F1B (ATP synthase F1 subunit beta)
- AK1 (adenylate kinase 1)
- MYL12B (myosin light chain 12B)
- KLHL24 (kelch like family member 24)
- PATJ (PATJ crumbs cell polarity complex component)
- HMGCS1 (3-hydroxy-3-methylglutaryl-CoA synthase 1)
- TAF1D (TATA-box binding protein associated factor, RNA polymerase I subunit D)
- SLC7A11 (solute carrier family 7 member 11)
- RPS25 (ribosomal protein S25)
- CLDN1 (claudin 1)
- PIK3C2A (phosphatidylinositol-4-phosphate 3-kinase catalytic subunit type 2 alpha)
- MAP4 (microtubule associated protein 4)
- RHOA (ras homolog family member A)
- SPAG9 (sperm associated antigen 9)
- FDPS (farnesyl diphosphate synthase)
- RPS16 (ribosomal protein S16)
- GSK3B (glycogen synthase kinase 3 beta)
- TANC2 (tetratricopeptide repeat, ankyrin repeat and coiled-coil containing 2)
- LOC112694756 (uncharaterized LOC112694756)
- RPL27A (ribosomal protein L27a)

Set: ETC-206_A-427
ETC-206 perturbation in A-427 cell line (Tahoe Therapeutics)
